# CRCGN013_HEPG2_24H:O02

Organism: Homo sapiens
Source: Harmonizome dataset Carcinogenome Chemical Perturbation Carcinogenicity Signatures
Set type: small molecule perturbation
Association: gene-small molecule perturbation associations by differential expression of gene following small molecule perturbation
Measurement: gene expression by L1000 assay

geldanamycin 10.0 um perturbation at 24 h in HEPG2 (Carcinogenome)

Increased expression (1000):
LCN2, P4HA2, UBE2L6, CDPF1, TWF2, H2BC21, TIMP2, DUSP14, CDK7, RPL39L, FRS2, DNAJC15, HSPB1, DHRS7, FOXO4, HSPA1A, ATP11B, GFOD1, PDLIM1, P4HTM, ZNF16, GPATCH8, RAB11FIP1, ASB7, FAM20B,
PRKCD, MYO5A, CYTH1, KCNK1, CTSL, PMAIP1, SACM1L, WASF3, VAV3, TLR3, ZNF136, INPP4B, LOC124907782, SHB, ZNF675, MFSD6, ABL1, PPM1A, TM9SF3, ZNF394, NR3C1, EZH2, TMEM212, ZNF362, STYK1,
BBX, SRC, VN1R1, MMAB, STX17, NCOA3, SATB1, OXCT1, EPN3, SYF2, HAPSTR1, RFX3, RCE1, GAN, ADAT1, SLC35A1, CASS4, ZNF254, PRKCE, TM9SF2, EFCAB14, KIT, LBR, ZBTB39, TGFB3,
BNIP3L, BCO1, GPR63, ATP2C1, B3GALT5, FBXO7, SYTL2, YPEL5, FPR3, MBTD1, NOTCH1, P2RX2, VEZT, BPHL, TXNL4B, TBC1D15, SLC5A7, ETV3, MCHR1, ASH1L, DCAF13, C5AR2, CEP97, BAG3, COQ8B,
CIRSR, ATG14, BLCAP, ST8SIA2, NFIL3, MYLIP, CHERP, MKRN1, IKZF2, NOX3, MSRA, IBSP, NUP153, COL4A1, TRAF6, CYP2F1, SRCAP, SRD5A3, ADAMTSL4, PAK4, FRMPD4, ASIC2, SNRK, ZBTB7C, PLA2G2F,
SPAG7, EML3, TEP1, TMCO1, HMGCR, CABP5, FASTKD5, ZNF132, DSTYK, PKD2L2, CGRRF1, SCAI, BSN, LPAR2, KHDRBS2, TAF13, BCL2L11, CLXN, H1-5, IL12A, ABHD4, GPC1, AHDC1, THSD4, GADD45G,
HLA-DRA, TFDP3, ZBTB3, KIF26B, FOXB1, LMTK2, PHAF1, AKAP5, TNRC6B, IMPG2, TUBA8, DDHD2, CSF1R, ZNF460, TP53BP2, HOXB3, IL17F, MBTPS1, GABRA1, DNM1L, USH2A, SEC14L4, CWC25, KRT9, SPTLC3,
GABRA5, RASAL2, ATXN3L, TRIM11, MYEF2, MAGIX, FAABTP, CCT8L2, DUSP21, AP4E1, ISCA1, MNS1, LYN, DNAI4, DGKE, MSMB, MLNR, HMG20B, SUV39H2, POU2F1, KIF24, FOXD2, YIF1B, CLSTN3, WIPF2,
SPOCK3, RAB27B, HBP1, H2BC12, ZNG1A, TBR1, PTPN6, OPN1SW, TEX12, GPR162, ZNF493, LEMD3, AFF3, RNF11, CRX, PLEKHS1, TPD52L2, GOLT1B, CNPY3-GNMT, PRKRIP1, SEMA3D, GOLGA6B, CCDC85B, OR3A1, EED,
ADRB2, PPP4R3B, KCNA2, FOXD3, DNAI2, ZNF350, GPR85, ZNF221, PZP, MMP26, TBX5, ADAMTS8, PAPOLB, HYAL4, SEMA6C, NRDE2, CD22, CSK, INSL5, TSNAXIP1, KIAA0513, PHC3, ATXN7, FRMD4A, PRRG4,
ANKRD11, GLRA1, ZNF585B, HCRTR1, PLEKHG3, PSG2, CFAP43, BMP3, TEX28, RNF19A, RCVRN, QSER1, GP6, TAS2R13, FBXO40, CTSD, MC5R, IKZF1, ZNF208, IGF2R, MACO1, CCNK, SCIN, TAPT1, ZNF12,
CAPN11, WDR48, ATP6V0C, ATG16L1, RNF125, TRAPPC6A, SPSB3, CABP2, ZIC4, HLX, FBXO11, IFNA6, SSTR2, TAPBP, ZNF492, SLIT2, USP7, ALOXE3, ZFY, ADAM28, WNT7B, GNAI1, OSER1, ADGB, MSH4,
USP6NL, TMEM109, SMG1, PDE12, KCNH1, ATG5, TBX6, SPIN2A, TAS2R7, LRRC37A3, HS3ST3B1, ELL, MC1R, PDGFRB, LOC128966586, ZDHHC7, KMT2D, SLC11A2, CHD6, DRD1, AMELX, GALNT12, NRXN3, POU1F1, ZNF749,
BCL9, ZCCHC10, TBX4, GABRD, P2RY10, CFAP45, SIX2, JPH2, ZNF286A, CASZ1, TLR1, FABP2, DOC2A, CYSLTR1, PSMD9, CCDC28A, EYA1, ADRB1, CCDC144A, H2AC19, FUT1, TRMT2B, IFT46, LSP1, CTNND1,
ZNF440, ZNF345, PGM5, LPAR6, NDUFAF5, ZXDB, KCNA4, SACK1E, LINC02854, CNTN5, VPS37C, CFAP68, TAB1, MTRF1L, LGI2, OLR1, SNCAIP, INHA, FOXN1, TRIM49B, MYO10, NXPH4, KIAA0319, CNOT2, SLC28A3,
CYP2C8, RHOH, PTPRC, ABI1, TEF, MKNK1, AKAP13, GAL3ST1, OR3A2, CDH20, PRKAG2, LPGAT1, CTAGE1, CIAO3, EVL, FBXL2, PARP1, PURG, ZNF37A, DRD3, HABP2, DSE, TCHH, KRTAP2-3, TRIM49D2,
EFNA2, PRUNE1, TRIM38, MIER2, SLC12A5, IMPG1, CASC3, KAT6B, GATA3, RALGPS2, NEUROG3, PDE6H, ZFHX3, HOMER2, ERCC4, SPRYD7, MED25, TESK1, CHRNB4, TREM2, B3GALT2, ADGRD2, GPR173, TSC22D3, AMELY,
ZNF214, ZFYVE9, PEDS1, FZD1, KCNAB3, RFPL1, SPICE1, GHRH, EMC10, ANO2, MAP3K13, AP1G1, KIR3DL3, DAPP1, KNL1, LOC128966601, HOXB2, ZKSCAN4, C2CD2, ALX4, FLT4, GHR, FASLG, ABHD17B, NPBWR2,
OLFML2B, PCDHGA8, NDEL1, S1PR5, MSR1, ZNF85, MTMR7, CCDC186, NPHP1, GRIN2B, ADAM30, ADAM20, CREG1, KLF8, HTR2A, ZNF780B, BTNL2, N4BP3, HMGCS1, CHRM2, KLHL25, ZSCAN2, TEX15, KCNB2, ELK4,
TGFB1, ZNF471, ZNF391, NCK1, KLRB1, USP53, BTBD7, TRDMT1, CNKSR2, ADAMTS20, GNRHR, CALCRL, TMEM156, RAD21L1, IL26, HOXA2, VHL, SPATA17, PRKN, MAP3K7CL, CYTH3, HMHB1, KCNE1, OR7C1, FOXE3,
PTTG2, CAPN9, RGS10, EVC, ADRA1B, NHERF2, HTR3B, XPNPEP3, GCNT1, UCP1, WT1, TMLHE, TWSG1, ANKS1B, SLC35F5, DNAI1, LOC124906280, RGCC, EYA3, B3GALT1, SYNGR3, CLDN14, MITF, PTMS, TACSTD2,
ATRN, CYP2A13, SPACA1, ADCY10, RNASEL, LMF1, FN3K, DOCK10, TCEA2, DGKB, ACKR2, TLR6, RANBP9, PLCH1, PHF13, ELOA2, WBP11, EPB41L4A, NPVF, TSEN2, DENND2B, EXPH5, BEST2, JUP, SETD2,
CFAP46, GNRH1, RLF, THUMPD1, CDY1, ORC4, CNTNAP3B, GALNT14, CRYBA1, DDX6, MTSS2, CCN4, ZNF263, NSD3, ARVCF, CCDC121, OGA, PITX3, ACKR5, POU6F2, INVS, GIPR, PTPN21, SPTLC2, ASIC3,
PAQR5, FPGT-TNNI3K, PCBD1, KRTAP1-3, AMPH, CFHR5, STXBP6, DRD5, TSGA10, KLHL24, CD46, STIM1, COL4A6, GPRC5B, PPP4R3A, GTPBP8, TRIM62, PDE11A, ATP1B4, UBE2E1, ULK1, OR2W1, CCNT1, RNF114, OR2B2,
HTR2B, PYHIN1, ERMP1, CNTLN, GTPBP10, FAM135A, ANKRD2, INSL6, CACNG2, KIRREL1, EID1, EXOC6B, ZNF674, SIM1, ENTPD2, PTK2, NPFF, TAAR5, ACOXL, DBF4B, TXNIP, IFNA16, FSHR, PBOV1, CAMSAP1,
PPM1H, KAT6A, AANAT, LCE2B, VPS53, SLC6A3, FOXH1, PCDH7, CNOT8, OVOL3, HLA-DMA, UBXN7, ARMC9, THRB, ONECUT1, PRDM10, PSORS1C2, HCRT, KLF3, DUOX1, ZMYM5, KERA, GLYAT, ASB8, TMEM132A,
TLX3, UCP3, NTSR2, TRPC3, RAVER2, PRKD2, CAB39L, F2RL2, SNW1, ZNF507, STK17B, ZNF480, ANKEF1, CLDN5, FBXL7, GPR50, LOC102725023, C8A, LOC100996709, DNAAF8, NSUN7, PGR, CD53, MPPED2, FEZF2,
SLC39A7, PPIAL4H, CPLX2, BMPR2, TRIM56, IFNA2, CCNA1, SVEP1, PLPP6, DTX2, SOX17, CMA1, ZKSCAN8, ZNF407, GLRA3, SPO11, DYRK1A, SLC2A11, DYRK2, PTPN1, H2BC14, IFNA8, CAMK1D, GPR65, ZBBX,
DOT1L, SCN11A, IFT54, NME8, CIBAR1, DNAH6, TCF25, SSBP3, PDHX, OBP2A, PLA2G3, IST1, ZC3H3, GCNT4, TBL1Y, BCL7B, IFNAR1, KCNH6, MEAK7, RAB40A, KRT86, PRP4K, HRK, HTR1E, STAB1,
PARD6B, ZBTB33, GABPA, OSBP, MTNR1A, CBX8, PPP1R15A, CDH9, FOXL1, TSPOAP1, LOC122526780, CHD9NB, ARIH1, RALYL, RTP4, CDKL1, ZNF549, ZNF107, ZNF225, TFR2, RXFP3, OR5I1, DNAJC28, SPTBN2, DNAI7,
CSDC2, RTF2, PRDM9, IQSEC3, RAX, ZCCHC14, GJA9, CHRND, PRKG1, CEMP1, RPL3L, OR2F2, NUMA1, PRDM13, ILRUN, MCF2L2, FGFR2, HCLS1, USP3, GP5, UNC93B1, SCGB1A1, CCDC33, GUCY2D, OR52A1,
NR1H2, TNIP1, KRTAP9-9, RBMXL2, SQLE, OBP2B, XCR1, PLA2R1, TCEANC2, CRYBB1, OR12D2, OR2B6, TRMT9B, SYTL3, F11R, ADCY2, RUNX1, ASXL3, POU3F4, NIPAL3, CDC40, OPRD1, OR2J2, RERE, HSPD1,
POU4F3, GNPTAB, HEXIM1, HCN4, TTLL10, PLCL2, GPRIN2, DAPK1, ACVR2B, VPS50, CUL3, GNAT1, NDUFA5, SLC15A2, H2BC17, ERV3-1-ZNF117, LPAR4, CUL2, ERP44, MAGEC3, GPR87, TMEM231, SNX3, FGF12, SEC14L1,
ARHGAP24, MAGEB3, CD63, ARHGEF15, HRH2, ARID5A, PI4K2A, PTH1R, GH2, CD84, SRGN, DLGAP1, BMP15, MCM9, SQOR, ADAM18, GNGT1, CDK13, ADRA1A, NTN1, ITGA8, LRRC17, TXLNG, OR10C1, EYA2,
RASSF9, KIR2DL5A, LOC124903372, CHST4, LOC100996750, SARAF, SLC22A13, EXO5, SCAP, CIITA, GPRC5D, AGTR2, TXK, TMEM101, PIAS1, ZNF646, LGALS12, RPE65, PF4V1, IL12B, GPR12, ZNF212, LRRC8E, GMPR, BRSK2,
DENND4C, CRTAM, WDR82, GNAT3, SH2D3C, ELF4, TACR3, ZNF44, KRT35, SGSM3, SLITRK2, MMP25, ELOVL4, KLRC3, SLC8A2, PRPF18, GRIK4, MAP1LC3B, BBC3, ZNF816, SIX3, SNRNP35, SYN3, IL2, ADCYAP1R1,
MFAP3L, SCN7A, FAM110D, NECTIN1, ZNF234, LBX1, ZNF35, FBRS, DNAH3, ZZEF1, SLC26A4, HTR5A, TUSC3, ZNF335, PPEF2, SCN8A, KIAA1614, AOC2, TTC3, KCNV2, IQSEC2, PIK3CA, ARL4D, UTY, NPRL3,
TAS2R4, NEUROD4, ZNF574, MAP3K8, MAP3K2, IL18RAP, RAB30, OLAH, DRC3, MTMR10, UFD1, FBXO22, OR2J3, SGPP2, OR11A1, ZNF273, TMEM151B, SCN2B, KCNK13, FCGR3B, SLC6A5, ZNF668, ABL2, ZNF343, GRHL2,
RASL12, MMP2, TAF7L, ZNF250, IDS, ROS1, EHF, ATXN2L, PLEKHH3, POC1B-GALNT4, SLC16A7, SCN10A, ALDOC, EPB41, SMIM8, XPO7, IL3, SH3PXD2A, CCDC30, PPP1R3A, FETUB, UFC1, KAT5, KIR3DL1, TRPC5,
KPLCE, MROH9, GUCY1A2, ST6GAL1, PREX2, KLF13, PPP2R5E, USP29, HIC2, SIDT1, TNP2, CHST1, IFT22, HPCAL4, SGCD, RUNX2, TRAM2, GTF3C3, RBP3, CLINT1, SLC5A4, SGTA, TTC22, CRYGA, TAS2R10

Decreased expression (626):
ETFB, PPP2R3C, C2CD5, MRPS16, GALE, TUBB6, CHMP4B, CETN3, STUB1, CDC20, ZDHHC6, DUSP6, TIMM9, STAMBP, SLC5A6, PYCR1, ANKRD10, RUVBL1, SLC2A6, PLS1, MELK, DSG2, CNDP2, IER3, POLR2I,
TLCD3A, MRPL12, CDK4, PCK2, SLC25A13, MYC, ELAC2, ABCB6, RSU1, SCAND1, PIK3R4, INTS3, FABP5, CCDC86, DDB2, UBE3C, ENOPH1, PSRC1, HMGA2, DPH2, HEATR1, AURKB, PSMG1, TSPAN4, SNRNP40,
NLRP2B, SKIC2, IFRD2, ARID5B, NFKBIA, TCERG1, ASCC3, SLC35F2, ACOD1, PREB, UBE2A, RFC2, TRIB1, AMDHD2, RPIA, HACD3, CCNA2, TCFL5, SNF8, LSM6, MAPK13, CCP110, ZW10, ITGAE, GNPDA1,
COG4, CHEK1, ADO, AGL, HAT1, TXLNA, DECR1, FAM216A, CD320, GFUS, OXLD1, DERA, CENPX, EXOSC8, PEPD, RWDD2B, ICAM3, NOC3L, PGAM4, ARFIP2, TOP2A, KHDC4, MYBL2, SRMS, PLEKHJ1,
DCK, SLC35B1, NIPSNAP1, NUP85, GEMIN6, ATIC, ICAM1, NUTF2, SEH1L, SLC50A1, PAFAH1B3, ORMDL2, IPO4, KEAP1, SPDL1, EBNA1BP2, POLE2, MRPL3, WDR12, ZPR1, AIMP2, MCTS1, RPRD1A, MRPS7, EMC9,
STT3A, GLRX, DUS1L, AARS1, NDUFAF3, NIT1, MRTO4, ABCE1, TCTN1, NACC2, XPNPEP1, YKT6, UFM1, ZNF593, DRAP1, WSB2, RBBP4, SRRD, PLGRKT, TFB1M, COA3, PRR3, POLR1G, ANXA5, PMS1,
TIPIN, PNPO, DHRS4, TSNAX, PPCS, CDK2, CDK1, TOR1A, RFC5, GAA, SRP54, GEMIN2, PDCD11, THYN1, GMPPB, YARS1, GDF15, OIP5, MPV17, EIF2B4, TIMM10, TATDN2, WDR43, ACOX1, NRIP1,
ZMIZ1, NCAPG2, TERF2, WDR3, CUTC, AGMAT, CERS1, CDC7, ASF1B, FKBP3, PCMT1, SLC39A4, HADH, COPG1, NHP2, NENF, LSM5, PFAS, GCHFR, WDR77, FOXK2, MBIP, TARBP1, FASTKD3, MCAT,
NUP42, CDCA8, EAPP, CDKN1B, UROS, CEBPA, COA4, ITFG1, CDC45, IARS2, NPLOC4, BCKDK, CBR1, RNF128, FAIM, MSRB1, SOAT2, PMM2, HTRA2, NINJ2, DHFR, PAGR1, TRIP13, TRIM9, MUS81,
SMARCAL1, PXMP2, NOP16, DNAJC13, UAP1L1, PPY, HERPUD1, JPT1, PEX10, SERPINB1, SIGMAR1, MAT2A, POLD4, SQSTM1, AKAP8, KIF14, CPSF4, DDX19A, SLC7A5, RBKS, ARMC1, MGAT4B, CIAO2B, ANAPC10, SMU1,
TMCC1, TMEM208, VMP1, CSTF3, POLR3K, PECR, GNG5, POLR2G, FANCI, DENND10, BIRC5, MYCBP, ALG5, UTP11, SPRY2, DTYMK, RAP1GAP, DFFA, ARHGAP1, LRP3, ACADM, FOSL1, ECH1, AKAP11, EIF6,
ASPSCR1, PIGF, ZBTB35, ZNF83, MTERF3, ATXN2, RANGRF, IBTK, SLF2, MRPL30, NCLN, TTI1, PPP1R14B, NAE1, ATRAID, S100A6, MTMR11, GPS1, CCDC90B, UBE2V2, APEH, COG2, MSH5, SLC25A10, KCTD15,
TRAPPC4, TCTN3, PPIP5K2, ATP5MC1, AK6, RPN1, NPM3, RRP12, MBD1, GPN3, NDUFS6, STAT1, MRPL23, AKR7A2, CENPS-CORT, CEP55, ICAM2, ARPC4-TTLL3, SEC23A, TIMM8B, CWF19L1, ERO1A, NOC2L, MTG1, MRPS31,
BCS1L, GATB, CYBC1, DVL1, NME1, CTPS1, MRPL17, ARHGAP5, WASHC3, LAMTOR2, RPS6KA3, PSENEN, COMMD8, GNAS, DAZAP1, FN3KRP, NSMCE4A, SERPINE2, POLR2L, PARG, INTS6, IMPA1, TMEM106C, GPX4, KLHL9,
MCM10, UCHL3, GMPPA, PLS3, PRKDC, UMPS, BYSL, DSN1, NOLC1, EXOSC10, IL17RB, SDHB, CNOT9, CRELD2, CCNB1, NAV2, MTCH2, SSUH2, TRAPPC12, TTC4, SPG11, SPTSSA, STOML2, LCMT2, METTL1,
EXOSC9, UBR7, MRPL58, SNX11, LIF, SMAD2, METTL22, UQCRQ, PPP2R3B, MZB1, INSIG2, BCCIP, SIRAL2, PIPOX, CHIC2, SUPT20H, HACD1, TOPBP1, AP1AR, PYGL, NFU1, ZWILCH, FARSA, TUBG1, GTF2H4,
DNAAF2, ENO1, PUS1, SPAG4, RPL26L1, STK25, RMDN1, STX4, POLA2, TTC27, CCDC51, AK8, PCYT2, CEP170, PLAAT3, SOX9, NADK, SLC30A9, HYI, SUZ12, DPM2, SERPINE1, CBY1, CHMP6, POLR2D,
NDUFC1, POLA1, IVD, ACOT9, POP5, COX17, SCG5, MTRR, RAP1GDS1, OGFOD1, MAD2L1, GTF2E1, ASTE1, ZMAT5, RMI1, ACOT8, C5, GTPBP2, THTPA, EIF2S1, ZNF302, MTARC1, RBBP8, PYROXD1, GTF2H1,
LDHD, ITPRID2, SRSF7, TDP1, ZNF274, AAR2, RFC4, ATAD3A, DOK5, APEX2, DENND5A, GYS1, DCPS, PDLIM4, GALK1, TM4SF1, PTPRK, CPNE3, USP39, HIRIP3, ARPC5, MYLK, CAB39, CKLF-CMTM1, NDUFB4,
UTP6, PUS7, FAM131A, TPM1, ILK, HNRNPA2B1, ATP5PD, A1CF, SACS, EXOC3, NAP1L4, INTS13, ZDHHC4, ACY1, KNTC1, GART, CEBPG, UQCR10, CASP8AP2, RECQL, ANKRD17, BRD9, EXO1, MAPK1IP1L, DPYSL2,
SPRY4, NKAPD1, NAT9, HNRNPAB, KANSL1, STK16, PAQR3, MYL6B, DYNC1I2, SLC20A1, RRP9, SPTAN1, ATF4, CUEDC2, CD151, U2SURP, KRI1, LRRC8D, TOLLIP, TEDC2, HSD17B8, ENTR1, DAPL1, CCNDBP1, DVL3,
IL4R, BTAF1, SMC6, NEDD8, FBXL12, LOC128031832, ATAD2, DGKD, TRIM37, BLM, MAGED4B, SLC16A3, MSH2, MTO1, ARMCX6, STX10, TMEM35B, EIF2B1, DIXDC1, THOC1, TIMCC, ZNF232, RBM15B, NUP155, DNA2,
CRLF1, GAP43, TBCCD1, P4HB, EEF2KMT, FIBP, SRSF2, COQ9, DACT1, SLC16A6, DDX50, RIOX2, SDHAF1, PPA2, IRS2, MED13, ENTPD7, OSBPL11, CLIP3, ZWINT, VCAN, CCNH, DCXR, BORA, HAUS7,
CD40LG, ARSA, TARS1, GSTM2, RBX1, SEC61G, MMP3, TSR3, PNO1, CYREN, ASPM, SPATA20, AZGP1, BBS1, GGPS1, MSANTD2, RNF43, SDAD1, HDAC6, PDZRN3, PSMA6, NCAPH, MGA, CLCN2, MEA1,
ZNF140, GTF3A, WDR18, TOM1L1, BARD1, DAPK3, PMVK, EIF2B5, PER3, APPBP2, ISG15, POLR2E, SLC35G2, PTPRE, GTPBP3, DUSP3, SLC25A11, MAPK9, FNDC4, TP53I3, QTRT1, SLC67A1, ARB2A, NDUFB1, AAMP,
SEC61A1
